Organism: Homo sapiens
Source: Enrichr library LINCS L1000 Chem Pert
Set type: genes differentially expressed after treatment with a drug or compound
Resource: https://clue.io/

Up-regulated or higher (36):
GPX2, AKR1C3, ENSA, ARID5B, ADH5, C5, CROCC, DR1, APOOL, CACNG4, DECR2, UTP14A, CSHL1, BBX, FAM149B1, DSG2, ACOX1, CCL25, HOMER2, DNASE1L1, FOXF1, CEP72, ARHGEF3, IGFBP1, GDI2,
CACNG5, ATP11B, FPGS, ITSN2, CORIN, APOC4, CALU, DNASE1L2, SYK, HSD17B11, RAP1GAP

Down-regulated or lower (20):
ANKRD12 PMP22 ABCG1 FRZB DCAF6 INO80B DTNA PPP2R5D HAVCR1 NPBWR2 NALF2 AASS CPOX SOS2 BABAM2 GINS2 TMEM109 OSBPL7 GATA3 GNB1L

Gene list: CPC018 HEPG2 6H-penitrem a-10.0
